# CPC005 A549 24H-indirubin-3-oxime-10.0

Organism: Homo sapiens
Source: Enrichr library LINCS L1000 Chem Pert
Set type: genes differentially expressed after treatment with a drug or compound
Resource: https://clue.io/

Up-regulated or higher (77):
ABCC5, ADAM28, AMDHD2, ANK1, AP1M2, AP1S1, AQP7, ARHGDIA, ART3, ASMT, ATP2A3, ATP6V0C, ATP8B2, BMP2, BTF3P11, C11ORF48, C2CD5, CAP2, CCL5, CD80, CDC40, CDC42EP4, CDHR1, CHP2, CLCNKB,
CMAS, COL4A3, COMMD8, CPSF7, CREB1, CREBZF, CROCC, CXCL6, CYP2W1, DDIT4, DDR1, DDX27, DYNC2LI1, EHMT1, ENPP1, EPN2, EPRS1, ERLIN1, FAM20B, FGA, GATA3, GDI2, GNAT3, HEG1, HUS1,
IDH2, IGHM, ITGAE, ITM2B, JMJD7, KCNJ12, KCNMA1, KDELR2, KRT4, LILRB3, MYO1F, NR3C1, PPP2R5A, PPP6R1, PRKCI, SGF29, SH3BP5, SNCA, SSBP2, STK38, TGM3, THAP11, XBP1, ZNF329, ZNF839,
ZNF84, ZNRF4

Down-regulated or lower (90):
- AAK1 (AP2 associated kinase 1)
- AASS (aminoadipate-semialdehyde synthase)
- ABHD2 (abhydrolase domain containing 2, acylglycerol lipase)
- ADAMTS7 (ADAM metallopeptidase with thrombospondin type 1 motif 7)
- ADGRB1 (adhesion G protein-coupled receptor B1)
- ADSS2 (adenylosuccinate synthase 2)
- AGK (acylglycerol kinase)
- ANKRD12 (ankyrin repeat domain 12)
- APMAP (adipocyte plasma membrane associated protein)
- APOA1 (apolipoprotein A1)
- ASB4 (ankyrin repeat and SOCS box containing 4)
- ATP8B4 (ATPase phospholipid transporting 8B4 (putative))
- ATXN7L1 (ataxin 7 like 1)
- BABAM2 (BRISC and BRCA1 A complex member 2)
- BAHD1 (bromo adjacent homology domain containing 1)
- BBIP1 (BBSome interacting protein 1)
- BCL7A (BAF chromatin remodeling complex subunit BCL7A)
- BIRC2 (baculoviral IAP repeat containing 2)
- BMP3 (bone morphogenetic protein 3)
- BRD3OS (BRD3 opposite strand)
- C11orf71 (chromosome 11 open reading frame 71)
- CALU (calumenin)
- CAMK2B (calcium/calmodulin dependent protein kinase II beta)
- CASKIN2 (CASK interacting protein 2)
- CCHCR1 (coiled-coil alpha-helical rod protein 1)
- CD163 (CD163 molecule)
- CD81 (CD81 molecule)
- CDC14B (cell division cycle 14B)
- CLEC4A (C-type lectin domain family 4 member A)
- CLN3 (CLN3 lysosomal/endosomal transmembrane protein, battenin)
- CNOT4 (CCR4-NOT transcription complex subunit 4)
- COPS7B (COP9 signalosome subunit 7B)
- CXCL3 (C-X-C motif chemokine ligand 3)
- CYTH1 (cytohesin 1)
- DDX5 (DEAD-box helicase 5)
- DNTTIP2 (deoxynucleotidyltransferase terminal interacting protein 2)
- DPH5 (diphthamide biosynthesis 5)
- DPY19L1 (dpy-19 like C-mannosyltransferase 1)
- DRD1 (dopamine receptor D1)
- DUOX2 (dual oxidase 2)
- DUSP7 (dual specificity phosphatase 7)
- EBP (EBP cholestenol delta-isomerase)
- EIF4B (eukaryotic translation initiation factor 4B)
- ENPP1 (ectonucleotide pyrophosphatase/phosphodiesterase 1)
- EP300 (EP300 lysine acetyltransferase)
- ESR1 (estrogen receptor 1)
- FADS3 (fatty acid desaturase 3)
- FAM234B (family with sequence similarity 234 member B)
- FKBP1A (FKBP prolyl isomerase 1A)
- FLJ42627 (uncharacterized LOC645644)
- FUBP1 (far upstream element binding protein 1)
- GARRE1 (granule associated Rac and RHOG effector 1)
- GNAI2 (G protein subunit alpha i2)
- GTF2H3 (general transcription factor IIH subunit 3)
- HLA-DRA (major histocompatibility complex, class II, DR alpha)
- HNRNPH2 (heterogeneous nuclear ribonucleoprotein H2)
- HSPH1 (heat shock protein family H (Hsp110) member 1)
- IER3IP1 (immediate early response 3 interacting protein 1)
- IGHA1 (immunoglobulin heavy constant alpha 1)
- ITGB3 (integrin subunit beta 3)
- ITGB4 (integrin subunit beta 4)
- KRTAP9-9 (keratin associated protein 9-9)
- KSR1 (kinase suppressor of ras 1)
- LAMA3 (laminin subunit alpha 3)
- LOC644450
- LSM14A (LSM14A mRNA processing body assembly factor)
- MAP3K3 (mitogen-activated protein kinase kinase kinase 3)
- MIS18A (MIS18 kinetochore protein A)
- NPHP4 (nephrocystin 4)
- NPR2 (natriuretic peptide receptor 2)
- NR2F6 (nuclear receptor subfamily 2 group F member 6)
- NRF1 (nuclear respiratory factor 1)
- PBX1 (PBX homeobox 1)
- PDS5A (PDS5 cohesin associated factor A)
- PMEPA1 (prostate transmembrane protein, androgen induced 1)
- PMPCA (peptidase, mitochondrial processing subunit alpha)
- PNLIPRP2 (pancreatic lipase related protein 2 (gene/pseudogene))
- PPID (peptidylprolyl isomerase D)
- PTK2B (protein tyrosine kinase 2 beta)
- PTPN13 (protein tyrosine phosphatase non-receptor type 13)
- RARB (retinoic acid receptor beta)
- RETREG2 (reticulophagy regulator family member 2)
- SIRT3 (sirtuin 3)
- STMN1 (stathmin 1)
- TMEM230 (transmembrane protein 230)
- TPI1 (triosephosphate isomerase 1)
- ZC3H7B (zinc finger CCCH-type containing 7B)
- ZNF787 (zinc finger protein 787)
- ZNF821 (zinc finger protein 821)
- ZNHIT2 (zinc finger HIT-type containing 2)
